Organism: Homo sapiens
Source: CM4AI KOLF21J CRISPRi Gene Perturbation Atlas, Harmonizome

Up-regulated genes (256):
ABCB11, ABCD2, ACAN, ACP2, ADAM21, ADAP2, ADGRF1, AMN1, ARHGEF1, ART1, ATF6, ATP13A5, ATP6V1A, AXL, BRI3BP, BRINP2, BTNL8, C10orf67, C10orf71, C1orf105, C20orf144, C20orf204, C2orf66, C3orf22, C5orf34,
CA5A, CABP4, CACNG3, CALML5, CALR3, CASP8, CCDC13, CCDC141, CD163, CD200R1, CDCP2, CEBPG, CFAP65, CFAP97D2, CHRDL2, CIMAP1A, CLCNKA, CNR1, CNTF, CNTNAP2, COL22A1, CPO, CREB1, CRX, CSNK2A3,
CSRP3, CXorf58, CXorf65, CYP2D6, CYP4A11, CYP4A22, CYTIP, DDX4, DEFB134, DFFB, DNAH12, DOCK3, DPH1, DQX1, DSC1, DUOXA1, DYNAP, ELP1, ESAM, ESRP1, EXOC1L, EXOC3L1, FAM174A, FCGR3B, FETUB,
FOXC1, FRMPD1, FXR2, GADL1, GATAD2B, GBA3, GBP6, GCM1, GCNT3, GIPC3, GLIPR1L2, GNG8, GOLGA6B, GOLGA8J, GOLGA8M, GOLGA8Q, GOLGA8T, GPD1, GPER1, GPR17, GPR37, GPR55, GPR78, GRK1, GSTT2,
GTF2H4, H2BC3, HCRT, HIGD2B, HIPK2, HNRNPA0, HSD11B1, HTD2, IGF2, IGFBP7, IGLL1, IL16, IL19, INSYN1, IRAG2, ITGA1, ITGA8, ITGAM, KCNK7, KCNK9, KCTD5, KLLN, KMT2C, KY, LACTBL1,
LAPTM5, LDLRAD2, LIPK, LOXL4, LRRC31, MACROD2, MAD2L2, MC5R, MEIS1, MFSD12, MGAT4D, MIER1, MKRN3, MMP7, MRC1, MROH5, MS4A4A, MT1M, MTMR6, MUC20, MYADM, MYZAP, NAA20, NEBL, NKX2-4,
NLRP14, NMD3, NR1I3, NR2F1, NSUN4, NXPE1, OR1R1, OR2A1, OR2J2, OR52N2, OR56A1, OR56B1, OR7A17, OSBPL6, OSGIN2, OTUD6A, PAIP2B, PARD6A, PARVA, PCDHA7, PDCD1LG2, PDGFRA, PDK4, PEAK3, PHLPP2,
PHTF2, PIM2, PLAAT2, PLEK2, PPP1R14D, PRDM12, PRR35, PYROXD1, RAB40A, RABGGTB, RAPSN, RASAL2, RERGL, RFK, RFPL2, SCN10A, SERPINA5, SFXN5, SHBG, SIPA1L1, SKOR1, SKOR2, SLC22A14, SLC22A7, SLC22A8,
SLC28A2, SLC2A5, SLC32A1, SLC47A2, SLC4A1, SLC6A7, SLX1A, SOBP, SPATA25, SPATA31G1, SPATA9, SPINK1, SPRR2B, SRRD, STK24, SYNE3, TAF9B, TAS2R10, TCAF1, TCAP, TENT5D, TERB2, TEX26, TEX38, TM9SF3,
TMEM119, TMEM128, TMEM156, TMEM270, TMPPE, TNFSF13, TNPO3, TRIM29, TRPV6, TTI2, TTK, TUBB8, UAP1, UBL4B, UPRT, UTP18, VLDLR, VPS36, VTN, WDFY2, WNT9B, XAF1, XCL2, YME1L1, ZBTB49,
ZC3H11C, ZC3H18, ZFP36L1, ZNF366, ZNF658, ZPBP

Silenced gene: HDGFL2
